Organism: Rattus norvegicus
Source: Enrichr library DrugMatrix
Set type: genes differentially expressed in rat or human cells and tissues after a compound
Resource: https://ntp.niehs.nih.gov/drugmatrix/

Up-regulated or higher (341):
Abcb11, Acaa2, Acadm, Acadvl, Acsl4, Acsm2, Adamts1, Adi1, Adora3, Agl, Agxt2, Ahcy, Akr1a1, Alb, Aldh3a2, Amacr, Anpep, Apcs, Apoa2, Apoa5, Araf, Arf4, Asgr1, Asgr2, Tat,
Atp1b1, Atp2b1, Atp5f1a, Atp5f1d, Atp5mc3, Atp5pb, Atp6ap2, Atp6v0b, Atp6v1f, Baat, Bag1, Bcap31, Bcas2, Bola1, Bri3, Bsg, Btf3, C1qa, C1qbp, C1qc, C5h1orf210, Ca5a, Carhsp1, Ccl6, Ccs,
Cd14, Cd63, Cdc42, Cdh1, Cdh17, Cdo1, Cdv3l1, Cebpd, Cela1, Chmp5, Churc1, Cib1, Cideb, Cisd1, Clpx, Cope, Cops9, Cox5a, Cox7a2l, Cp, Cpb2, Cpne3, Cpq, Cpt1a, Creg1,
Crem, Crym, Cth, Ctsl, Ctss, Cul3, Cxxc5, Cyb5a, Cycs, Cyp2c6, Cyp7a1, Dcxr, Ddc, Decr1, Degs1, Dennd5a, Depp1, Dexi, Dhrs1, Dmac1, Dnajb9, Dpys, Dram2, Dync1i2, Egfr,
Emc2, Emc3, Enpp2, Ephx1, Ephx2, Ethe1, Fabp7, Fam98a, Farsb, Fbp1, Fcf1, Fetub, Fmo1, Fmo5, Ftcd, Furin, G6pc1, Gadd45gip1, Gamt, Gars1, Gc, Gchfr, Gjb1, Glyatl2, Gnb1,
Gnmt, Grhpr, Grpel1, Gsr, Gsta2, Gstm1, Gsta3, Guk1, Gys2, Hacl1, Hadh, Hao2, Hcfc1r1, Herpud1, HSD3B, Hspa8, Hspe1, Htra1, Ibsp, Icam1, Idi1, Immt, Imp3, Insig2, Ipo7, Itih3,
Itih4, Kdelr1, Khk, Kiaa1191, Klf15, Pnp, Kynu, Lamtor1, Lamtor2, Lamtor4, Larp4b, Larp7, Lcat, Lcn2, Ldha, Ldhal1, LOC100910973, LOC366772, LOC679725, LOC685548, Lrp11, Lrpap1, Lrpprc, Lsm5, Lsr,
Luc7l2, Lypla1, Lypla2, Lyve1, Macrod1, Macroh2a1, Mat1a, Mbl1, Mcee, Mgst1, Mpst, Mrpl16, Mrpl18, Mrpl43, Mrps14, Mrps24, Mrps25, Mrps35, Mrps7, Msrb1, Mtarc2, Mterf4, Ncln, Ndufa5, Ndufb10,
Ndufb11, Ndufb7, Ndufb8, Ndufs7, Nedd8, Nfe2l2, Nipsnap1, Nipsnap3a, Nme2, Nme3, Npc2, Nptxr, Nr0b2, Nr1h4, Nrep, Orm1, Pacc1, Pacsin3, Papolb, Pbld1, Pck1, Pdia5, Pdlim1, Pecr, Pemt,
Pfdn1, Pfdn5, Pfkfb1, Pgam1, Pigr, Pkdcc, Pklr, Plac8, Plau, Plg, Pmvk, Pole4, Popdc2, Ppa1, Ppdpf, Ppp1cb, Proc, Prph, Psma1, Psma2, Psma4, Psma6, Psmb10, Psmb7, Psmb9,
Psmc1, Psmc5, Psmd3, Psmd4, Psmd6, Psmd9, Psme1, Psme2, Puf60, Pxmp4, Pyroxd2, Rab11a, Rab5if, Rad23b, Rarres2, Rbbp7, RGD1561181, Rnd2, Rnf128, Rpl18, Rpl23, Rpl39, Rps10, Rps11, Rraga,
Sar1b, Sc5d, Scn4a, Scp2, Sdf2l1, Sdhb, Sec11a, Serpina10, Serpind1, Sert1, Sf3b2, Sft2d1, Slc10a1, Slc22a1, Slc22a18, Smad5, Smagp, Snx3, Sod1, Spp2, Ssna1, Stac3, Stap2, Stat2, Stbd1,
Stt3b, Sub1, Taldo1, Tarbp2, Tars1, Tbca, Tcp1, Timm13, Tmem14c, Tmem176a, Tmem223, Tob2, Tram1, Trap1, Trappc13, Trappc6a, Trir, Tsc22d1, Tsku, Tubb4b, Tyrobp, Ube2b, Ube2v2, Ubl4a, Ugdh,
Upb1, Usf2, Utp3, Vdac2, Vkorc1, Vmp1, Vps25, Vps29, Wbp1l, Wdr12, Yipf1, Ypel3, Ywhah, Zfand6, Zfp354a

Down-regulated or lower (259):
Bckdhb, Pgrmc1, Ccdc47, Fbxw5, Ca3, Ugp2, Atp5f1c, C18h18orf32, Rps17, Akr1c14, Asic3, Sypl1, Hal, Cyp2f4, C3, Canx, Rbm39, Dstn, Mtarc1, Slc27a2, Echs1, Pxmp2, Rps6, Pdia3, Slpi,
Hsd17b10, Aldh6a1, Abcc6, Fth1, Acads, Usp3, Vps51, Rpsa, C9, Etf1, Fah, Slc25a10, Tmem97, Cyp2c22, Ugt2b15, Rnaset2, Lipc, Maob, Itgb1, Acta2, Pah, Tm9sf2, Nudt4, Abi1, Hacd2,
Pgap6, Il1rap, Hmga2, Mrps5, Scarb1, Aif1, Kdelr2, C4bpb, Tln2, RGD1564906, Acsl1, Sdc2, Srsf5, Lamp1, Rpl10, Gdi2, Mvd, Acaa1b, Rps8, Agt, Cltc, Pts, Cyp2e1, Rrp7a, Acat1,
Srd5a1, Cyp2a2, Ssr1, Serpina3n, Ltap1, Insyn1, Rcbtb2, Acadl, Tle5, Papss2, Ctsc, Tmed10, C4bpa, Katnbl1, Atp5mc1, Tacr1, Tbce, Echdc2, Etfb, Reln, Pitpnb, Retsat, Acy1, Tuba1b, Lamp2,
Gk, Rnf10, Dusp2, Hmgcr, Slc16a1, Ghdc, Irak1, G3bp2, Hp, Sephs2, Rbp1, Map2k5, Dgat2, Rps15, Vtn, Comt, Uqcrh, Stard10, Cyp4f6, Wdr83os, Hsd3b7, Rpl6, Ssr3, Prdx2, Dpyd,
Apoc1, Aadat, Cyp51, Myh9, Fgb, Rpl10a, Fahd2a, Adtrp, Aox1, Eif5b-ps1, Fam120a, Fabp1, Abcb6, Tm4sf4, Pdia4, Crot, Apoa1, Abcc2, Slco1a1, Unc50, Cd302, Cpn1, Rab29, Atp5po, Prdx1,
Serpina3m, Glul, Cops6, Tmed9, Napa, Azgp1, Rida, Derl1, Sult1a1, Psmb3, Copa, Ssx2ip, Serping1, Cfi, Ppp1r3c, Apoe, Mtor, Glod5, Selenof, Nsdhl, Memo1, RGD1565157, Bach1, Smpd1, Atp5mc2,
Acly, SULT1C1, Washc3, Slc25a25, St3gal6, Pmpca, Ctsf, Tollip, Slco2b1, UGT1A6, Enpp3, Eci3, Hrg, Snx5, Paxx, Mif, Tmem150a, Pccb, Akr1d1, Gnpnat1, Prodh2, Uox, Uqcrc2, Tst, Hmgcs1,
Sult1e1, P4hb, Pon1, Sult2a1, Adh1c, C17h6orf62-ps1, Rpl32, Mgat4b, Ubqln1, Foxa3, Serpina11, Tmbim6, Gclc, Fasn, Minpp1, Gabarap, Shmt2, Nnt, Hmgn1, Use1, Cbs, Hsd17b6, Rps3a, RT1-Da, Psmb4,
Serpina3c, Cd8b, Tmed2, Slc38a3, Pon2, Cox7b, Sptbn1, Mgat2, Os9, Sod2, Acox1, Gbe1, Nr1h3, Mrfap1, Cd74, Tpt1, Acss2, Wsb2, Rnf130, Inhbe, Cebpa, Cyp2c11, G0s2, Rbm8a, Reep6,
Eef2, Rpl29, Zfp36l1, Fads1, Swi5, Serp1, Mst1, Cyp3a18, Osgin1

Gene list: Neomycin-56 mg/kg in Corn Oil-Rat-Liver-1d
